# AURKA.AURKB.AURKC CPC013 HA1E 6H:BRD-K71512533-001-01-7:10

Organism: Homo sapiens
Source: KEA3, L1000FWD kinase drug targets library
Content: genes that change under drugs that target the kinase (L1000)

Genes (463):
ITGAM, TRAPPC3, WASHC4, FGFBP1, CCR2, SLC16A4, C5AR1, HPRT1, ALDOB, TP53, FOXO1, SYBU, KCNJ15, DHCR24, COX6A1, DHRS2, COL6A1, LIPG, SEPTIN11, SYNM, ANXA1, RNASE1, ADAM19, CDK16, CHI3L1,
ANPEP, CD36, GCH1, FXYD2, SLC44A4, SERPINB2, ZNF331, TNFSF10, SYNGR3, LST1, RAB9A, PKIG, RAD51C, SUB1, PDLIM3, RGS4, SFRP1, TIPARP, SEMA5A, MORC4, JUND, MGP, GNPTAB, BCL11B, LYPD1,
TGFBI, LCP1, PHF20, CEACAM6, RFX5, PKIA, PAX8, MBD4, GPX2, TM9SF3, PNMA2, PLOD2, NUSAP1, LDOC1, LAMC2, KDM4B, PRPS2, SERPINE2, SST, CDC42EP3, AK4, SORL1, ANKRD36B, TOX3, ZNF586,
TRIB2, ATP5ME, M6PR, ALDH1A2, PTP4A1, POSTN, PTK6, PNMA8A, CEACAM8, GOLPH3L, MARCKS, FYB1, EPB41L4B, SPON1, ALOX5, TFF1, SLC39A8, SCPEP1, ENPEP, GLS, N4BP2L2, PDE1A, CIAPIN1, PLAC8, ODC1,
SAT1, IKZF1, FOXN3, CFB, LAMB1, SELENOP, COL4A3, DERL2, KRT7, OLFML2B, EPHX1, IFI44L, INSR, ABAT, REG1A, MUC4, BBOX1, CKAP4, RAD21, TNIK, PDGFC, EGR3, PTGER2, CAPN6, CD24,
PLA2G2A, FABP4, ABCC4, LIF, CHRDL1, FBN2, BAG3, BCAT1, SCNN1B, APOH, LGALS3, HLA-F, GALNS, PDK4, GALNT3, PSAT1, FBXO9, CPA3, CDH6, LUZP1, LRP2, YWHAH, CLEC11A, INHBA, TCN1,
TXNIP, STXBP1, PRTN3, LCN2, TBCA, CEACAM5, AP2B1, ATP5MG, FZD7, LINC00342, CXCL8, RAB2A, DCN, TUFT1, GEMIN2, GPX3, ME1, ASPA, MPDZ, REG3A, NR1H2, FGG, GPSM2, CNN1, PLAT,
ID3, TMEM185B, FHL1, DLX2, STK39, CHN1, IFI6, TBC1D9, SLC22A4, NSUN6, CAMSAP2, HLA-G, RDX, RAB15, FBXO11, ATP6V1A, HLA-C, TCF21, HMGCS1, SLC26A3, PCOLCE2, YWHAE, GREM1, ESRRG, ADGRG2,
ALDH1A3, ID4, LXN, DEFA4, EGLN3, CXCR4, RBM6, CCND2, GPR65, SLPI, TIMM8B, HDAC4, SVIL, HNRNPD, UQCRB, PDCD4, DNAJB9, PRKCQ, ITGA6, FARP1, SDF2L1, MBNL1, SPAG16, MSMB, PGAP1,
FLRT3, LY75, MID1IP1, CXCL1, PRUNE1, IER3, UGT2B17, DDX10, TRA2A, AUTS2, FGFR2, GOLT1B, EGR2, F13A1, CCNA1, RXRA, PGRMC2, STON1, MTSS1, HLA-DPA1, ENOPH1, CDKN1C, ZBED2, C7, TTC39A,
BIRC2, RNF34, NRP1, CD83, TPM2, CDC20, RBM3, PRKCB, TNS1, LDHB, BANK1, PDGFRL, RHOB, KCNJ16, PLN, G0S2, CYB5A, FGFR3, ESR1, SPIN1, MAF, MTUS1, TFF3, PLXNC1, CASP7,
PDZK1IP1, CBS, TPBG, CFLAR, HAT1, G6PD, XBP1, USP34, DPYSL3, MMP7, EGFR, CREB3L2, ELF3, LGALS2, VWF, CETN2, RGS2, IFIT1, ACP3, IFITM1, ANXA3, RALGDS, PPP1R3C, PSPH, GPNMB,
PLAAT3, TLE5, HBEGF, CASP3, ZDHHC6, MEIS1, SRC, MS4A12, AMBP, CTNNB1, APOA2, ACKR3, UTP14A, LPXN, ERGIC2, GALNT6, BASP1, AKR1B10, ZNF589, YWHAB, HSPB8, EVI2B, FRZB, SMARCA1, SORBS1,
TACSTD2, HOXA5, TPR, BPI, PAN2, GNAS, LYZ, DAPK1, IFI27, SLC4A4, PDLIM4, MCL1, GLUL, FERMT1, KLK3, CDKN1B, TNS3, FKBP1B, LUC7L3, KRT19, C1QB, PAIP1, LTBP3, ADH1B, NR2F1,
GADD45B, MED21, STC2, TFAP2B, IGFBP1, PTN, C1QTNF3, STS, ARFGEF1, SRSF7, CRISP3, APOA1, NR4A2, METRN, NR4A3, FKBP11, IFRD2, RPS5, SMTN, TM4SF1, TNNT1, SGK1, CREB1, NET1, ENSA,
MGAM, CHIC2, PDXK, PNISR, IGL, EEF1A2, TBX2, ZBTB38, FOLR1, MBOAT7, REG1B, UQCR11, FABP5, RAC1, HSD17B2, PFKM, IGFBP6, ATP10D, ZNF217, PRKCA, DCLK1, AIFM1, ALAS2, CTSS, SDC2,
MAPKAPK3, CD55, PON3, CST3, TXNDC9, BTG2, AOX1, CYP2B7P, OAS1, CD93, LPAR6, RARRES1, IL6ST, SERPINB9, EIF2AK2, SPEN, PRDX2, CYP1B1, COG7, RETREG1, RBP1, STK17B, PDIA6, RPS17, SLC4A7,
PIP, ARL4C, RCBTB2, CRYAB, CD163, AGT, CDH2, NAT1, UBB, CHST11, SPTSSA, TNC, CXCL14, SLIT2, APBB2, ASCL1, IRS2, LRRC17, TCF4, ABCA8, IL18, SMC1A, IFI44, CRELD2, EFNB2,
CCNG2, FUCA1, ENPP1, ITIH3, SPOCK1, LRIG1, TPD52, AHSG, PHLDA1, MIR22HG, AGTR1, DES, MBP
